Set: HSPA13
Organism: Homo sapiens
Source: Harmonizome dataset CM4AI KOLF21J CRISPRi Gene Perturbation Atlas
Set type: gene perturbation
Association: gene-gene perturbation associations by differential expression of gene A following perturbation of gene B
Measurement: gene expression by RNA-seq
heat shock protein 70kDa family, member 13. The protein encoded by this gene is a member of the heat shock protein 70 family and is found associated with microsomes. Members of this protein family play a role in the processing of cytosolic and secretory proteins, as well as in the removal of denatured or incorrectly-folded proteins. The encoded protein contains an ATPase domain and has been shown to associate with a ubiquitin-like protein. [provided by RefSeq, Jul 2008] (NCBI Entrez Gene Database, 6782)

Increased expression (287):
CYP2F1, RNF17, TMEM14C, SEPHS1, HSPA5, HSP90B1, NDUFV3, PICALM, CASS4, RLN1, ILDR2, OOSP1, COL8A2, TEX38, PDIA4, OR2A14, DUSP2, MPP4, RHOJ, ROBO4, PRELP, AZIN2, PLA2G10, TBC1D26, LHX2,
OPRM1, GPR33, AANAT, VCP, PYCR1, OSGIN1, SLC23A3, OR2AG1, TNNI1, GPR22, MUC6, MUSK, SCNN1G, IGFL4, IGFL3, MILR1, HES4, OSBPL6, APLN, TUBA3D, UNC13C, KCNRG, FAM221B, ATP2A2, PODNL1,
ZNF804A, LOC105378220, RXRB, TMEM191B, NWD1, ANK2, DDX53, GPR78, SNAI2, NR2F1, NRXN3, ADH6, THRSP, TRPV6, ABCG4, B3GALT5, PTGER4, PCDH8, LCN15, KCNIP3, MCC, NPIPA8, MUC22, ACOT12, GRM2,
OR1R1, PDF, SLC2A7, APOBEC3H, SRPK3, WNT16, HTR3E, GATA4, SLC61A1, CSAG3, GPR132, FMR1NB, BARX2, DUSP8, COXFA4L2, CSNK2A2IP, SPMAP2L, STRIT1, LRRC8C-DT, ACP4, CATSPERZ, CCN6, PLPPR1, CCN3, LAT,
PIM1, CAPN1, CELA2A, C1QL2, SYCP2, P2RY8, TAS2R3, KLHL35, AKAP9, SERPINH1, SLC33A1, AGTR1, MYO7A, TRPS1, CARD18, OR1I1, TMEM59L, PVRIG, RNF113B, LEF1, MYH13, KCNAB1, HCN2, GOLGA6L4, CLIP4,
TNFRSF18, PCDHA2, FOXD1, PPP2R5E, TMEM229B, MS4A4E, FAM53B, CXCR2, EMX2, IL21R, SLC32A1, ADAM8, DEFB4A, FAM177B, ABTB1, ALDH3B1, GABRR1, DRD2, MUCL1, NUTM1, TNR, NUTM2D, ERP29, ZMYND15, ERMN,
MRPS22, FBXO38, APOB, ZNF135, RSAD2, NOG, KCNF1, EFCAB3, VWA3A, VWA7, CD24, CD27, NYX, SLC25A31, TYR, ERVV-1, PLA2G2C, DKK1, STRC, GJC2, FCER1G, SIDT1, IDI2, PRSS37, ISL1,
EGR3, PREPL, SPATA9, SPEF1, ITGB7, CRYBA1, GDPD3, B4GALNT1, CDH17, VWF, RHBDD1, PHOX2A, CARNS1, TAS2R46, PPP1R3G, GABRG1, MAGEC3, SLC28A1, SNTN, TAS2R41, CD80, LAMP3, VWC2, IRX3, TCF12,
TTC36, ANGPTL3, M6PR, KCNK13, ANXA8, ADAM29, MEIOB, LANCL3, HNRNPH3, XCR1, CD86, RDH16, XPO4, POTEE, IRX1, ROM1, ACADL, CGGBP1, SLITRK3, IRX5, TRAPPC2B, PUM2, MLC1, PSAT1, RASGRF1,
SEC24D, ATXN7L3B, SSR3, GOLGA8B, GULP1, PPIB, HOOK1, CAMTA2, TANC1, SLC43A2, UBL3, DNAH14, STEAP1, NALF1, PHGDH, SHMT2, GKAP1, THRB, APC2, HLCS, ROBO1, SSR2, TRMT10A, CAPN10, PAPPA,
RICTOR, BNIP1, TRIP12, CCNB1IP1, RFLNB, DNASE1L1, PPP3CA, EHD3, PAN3, GOLT1B, FBXL14, SCG3, RNF10, HECTD3, PDHB, MANF, MAP7D2, GPATCH11, SAMD3, GTF3C5, ZC3H8, PPIL4, ACP1, EHBP1, NBPF19,
SPIN3, ZSWIM3, MAP3K7, LRRC75A, TENM2, WIPF3, TMEM165, KIFC3, NSG1, RASAL2, STK32C, DUSP6

Decreased expression (193):
GPC6, CACFD1, ECE2, CRTC2, TCTN1, TCP11L2, RPS12, CAPN13, LCMT2, FNDC4, NXPE3, LRP11, TUBB, CLIP1, PAK1, HSPA13, ZNF783, NRM, PA2G4, SPSB2, ZNF845, SLC5A12, BTBD17, PLCH1, CALN1,
ALDH1A3, MDN1, MICALL2, ECSCR, WNT9A, C10orf95, FRRS1, ZNF740, SMOC1, AKTIP, TFRC, TVP23B, MAP1A, H3C4, H3C8, EMG1, FBXO43, NOTCH2NLA, REXO5, EMILIN2, MXRA8, TSTD2, CAVIN1, KRIT1, VCPIP1,
ZCCHC17, KDM4D, INAFM1, CDC42EP5, UBXN7, POLR1G, GLT8D2, MRPS12, FUT2, MRGPRF, C1orf202, PAF1, CCDC77, MAPRE1, U2AF2, VGLL4, MED16, TRIM23, ENTPD5, MRPL17, NLRC4, TMEM179, COL16A1, PRRT1, GLYCTK,
CCK, CEP19, CCDC33, ZNF230, TMEM17, TMEM79, DUSP13B, SLC7A14, LOX, FPR3, SLC46A1, SCRG1, GRAMD2A, PCDHB3, PCDHB16, PANX2, PDZD7, FRMD1, SH2B1, LMO1, CLIC5, NLRP2, KIF19, APBB3, P2RX3,
KCTD21, CREG2, CD53, RPP14, TMEM61, FZD1, KLF4, CELA2B, KPNA5, LRRC36, SKAP1, IRX4, ADAP1, FAM110D, TSPAN16, RASSF6, NRSN1, EFCAB8, DAGLA, VPREB3, HLA-DRB1, HMBS, MRPL37, LAMTOR2, DAD1,
MRM1, REC8, PSMD3, UQCRQ, MND1, DAGLB, ZNF488, FANCB, PLAC1, GLB1L2, POM121L2, ZIC1, NIPSNAP3B, DNAJC28, FXYD2, IQCC, FAM24B, TRPM4, MAP3K10, AP2M1, GALNT17, MAP2K6, DYNLL1, FOXN3, NOCT,
KPNA6, SPIB, MT1G, PNPLA3, RAB34, PLPP3, MELK, GALNT10, EFNA3, FILIP1, LEAP2, UTP11, GPC4, KLHL15, A4GALT, PKHD1, CAV2, STARD10, DGAT1, MRPL48, DNAH3, PJVK, ARHGAP9, RIC8A, TMEM98,
FBLN2, IRF6, CHD8, ACTG1, TACC3, STX18, TCF7, GUSB, PCNX4, HLA-A, PGK1, SEMA3A, ZBTB8A, LRP2, MNMIP1, EVC, TASOR2, PPM1G
